Organism: Mus musculus
Source: Enrichr library Disease Perturbations from GEO
Set type: genes differentially expressed in disease samples or models against controls
Resource: http://www.ncbi.nlm.nih.gov/geo/

Up-regulated or higher (281):
Klk6, Pinlyp, Fam162a, Lcn2, Lgals6, Gjb2, 1200015M12Rik, Gk, Elovl3, Gjb6, Krtap7-1, Tek, Gsdmc, Mug3-ps, Krtap10-4, GM19865, S100a8, Rnase2b, Calhm4, Prl2c3, Serpina9, Krtap28-13, Phlda2, Clec2g, Hsd17b2,
Ly6g6d, Serpinb11, Vstm5, Krtap6-3, Pla2g4d, Fam3d, Krtap13-22, Krtap19-9b, Krtap4-16, Egln3, Prss27, Ccl20, Krtap4-25, E430024C06RIK, Krt71, Abca12, Slc37a2, Lrrc15, Lypd5, Sprr2d, Krtap5-4, Wfdc5, Nfkbid, Cers3, Krtap9-3,
Snord47, Lce1f, Krtap5-5, Fam3b, Rbp2, Il1rn, D730001G18RIK, Fgfbp3, Fbp1, Areg, Nkpd1, Krtap4-7, Hs3st1, BB114814, Krt33a, Vsig8, Prss53, Serpinb3a, Casp14, Sptssb, Ptges, Sprr2a2, Teddm3, Flg, Stx19,
Smim3, Has3, Ca2, Mfsd2a, Fetub, Lce3a, Alox8, Krtap4-6, Krtap21-1, Sprr1b, Bcl2l15, Eif1ad6, Snhg3, Cxcl13, AU015263, Dsc1, Krtap22-2, Ereg, Lpo, Chi3l1, Krtap12-1, Krtap5-3, Cnfn, Abcc3, Gm3579,
Otub2, Tmigd1, Krt33b, Krtap19-3, Sprr2k, Krtap9-20, Akr1b8, Lce3f, Sprr2f, Tyrp1, A030014E15Rik, Slc34a2, Inmt, Pdss1, Sgpp2, Il36b, Tchh, D230019N24Rik, LOC100048884, Lce1i, Grhl3, Pmel, Krt31, Sprr2a1, Fosb,
Hrnr, A030005K14Rik, Degs2, Ammecr1, Hoatz, Krt16, Krt82, Syt4, Gsdmc4, Krt35, Uox, Adamts20, Slc35f3, Slurp1, 5430421N21RIK, Krt28, Smox, AI594671, Olah, A030005L19Rik, Tmem45b, Krt85, Ggt1, Glrx, Il36rn,
Saa1, AI464196, Krtap6-1, Krtap6-7, Blmh, Endou, Gm11992, Krtap5-2, Lce1h, Steap1, 6720427H10Rik, Dct, Slc5a8, Rel, Plk3, Saa2, AI428301, Krt25, Krt6b, Krt39, Trex2, Krtap11-1, Krtap19-5, A030003K21Rik, Lce1d,
Krt1, 3930401B19Rik, Tdh, Gm3893, Krtap17-1, Sdr9c7, Tmprss4, Krtap4-13, Ehf, Smpdl3b, AI314760, S100a3, Krtap6-2, Slc39a2, Tagln3, Prr9, Glul, Crym, Krt73, Stfa3, Krtap4-2, Lce3b, Gm3892, Klk9, Slc10a4-ps,
C76555, Exosc9, Defb3, Klk8, E130002L11Rik, Aadacl4fm5, Stfa2l1, Slpi, IL1F9, Krt26, Krtap3-2, Gm7544, Rbp1, Slc5a9, Sprr2h, Cryba4, Alox12b, Krtap3-1, Amtn, Epgn, Krt86, Krtap6-5, Krtap9-22, Krtap5-1, Serpinb3c,
Ankrd2, S100a9, Serpinb12, Krtap13-1, Tmprss11a, Il1a, Krtap31-1, Wfdc12, Il36a, Krtap16-1, Gprc5d, Aox4, Pla2g4e, Calcb, Defb4, Gdpd1, Krtap9-1, Lyg2, Krt72, Krtap19-1, Tent5b, Krtap3-3, Padi3, Krtap8-1, Krtap26-1,
A130040M12Rik, Tchhl1, KRTAP16-6, Krtap2-4, Lce3c, Lce1g, Crisp1, Gpr15lg, Calm4, Slc6a20a, Upp1, Sprr5, Zfp979, Krtap15-1, Psors1c2, Krt34, Krtap1-5, Krtap14, Krtap4-1, Hbegf, Slc5a1, Sprr2i, Krt27, Sprr2j-ps, Sdcbp2,
Ankrd1, Atp13a4, BC100530, Krt81, Prl2c2, Krtap19-4

Down-regulated or lower (319):
1110002E22Rik, 2310040G24Rik, A630038E17Rik, Aamdc, Abi3bp, Ablim3, Acaa1b, Actc1, Actg2, Acyp2, Adamts2, Adamtsl4, Adcy1, Adgra2, Adgre1, Adgre4, Adss1, Agmo, Agtr1a, AI256396, Akap12, Akr1c14, Aldh1a1, Amy1, Arhgap44,
Armcx3, Armh4, Arrb1, Arsa, Asb11, Asb2, Asb5, Aspn, Atp1a2, Atp2a1, B3galnt1, B3gnt9, Bank1, BB086117, Btc, C1qtnf2, C1qtnf3, C1qtnf6, Cacna1s, Carns1, Casq1, Cav3, Cavin3, Ccdc3, Ccl12,
Ccl21a, Ccl27al, Ccl8, Ccn2, Cd163, Cd209a, Cd209b, Cd209e, Cd209g, Cd248, Cd34, Cd3g, Cd55, Cdh11, Cdh4, Chst12, Cilp, Cldn23, Clec11a, Clec4a3, Cma1, Cmbl, Cmtm3, Cnn1, Coch,
Col15a1, Col1a1, Col5a2, Col8a2, Comt, Cox6a2, Cox7a1, Cox8b, Cpa3, Cpt1b, Cpxm1, Cpxm2, Cpz, Crabp1, Cstf2t, Cthrc1, Ctla2b, Ctsk, Cyp2f2, Cyp2g1, Cyp2j6, Cyp4v3, Dab2, Daglb, Ddit4l,
Dhrs7c, Dkk2, Dleu2, Egfl6, Eno3, Entpd2, Nbl1, F3, Fam114a1, Fam171b, Fam199x, Fbxo32, Fcer1g, Fgf18, Fgl2, Fhdc1, Fkbp10, Fmod, Foxc2, Fst, Fstl1, Fxyd1, Fxyd6, Gal3st1, Galnt12,
Gask1b, Gbp10, Gbp2, Gdf10, Gem, Gm2590, Gm6756, Gpx7, Gpx8, Gstm2, Gvin1, Gyg1, H19, Hamp2, Hjv, Hmga2-ps1, Hnmt, Hoxd4, Hoxd8, Hrc, Hspb3, Hspb6, Ifi47, Ifit1, Ifit2,
Ifit3, Ifitm6, Igfbp3, Igfbp6, Iigp1, Il31ra, Irag1, Irgm1, Irgm2, Itgb2, Itgbl1, Itm2a, Jchain, Kazald1, Kcnj16, Kcnj8, Kcnk2, Kctd12, Kdelr3, Klhl13, Klhl29, Klhl41, Krt15, Krt24, Krt77,
Krtap20-21, Lce1m, Lmo2, Lmod3, Loxl2, Lrrc75a, Lrrn3, Ltbp2, Ly86, Mageh1, Mamdc2, Mdk, Medag, Mef2c, Mex3b, Mfap4, Mgl2, Mmp11, Mmp14, Mmp23, Mmp3, Mn1, Mndal, Mrc1, Mrgprf,
Ms4a4d, Mybpc2, Myf6, Myh11, Myl1, Mylpf, Myoc, Myom1, Myot, Neb, Neu2, Nexn, Nrep, Nrn1, Nrros, Nuak1, Oasl2, Obscn, Ogn, Olfml3, Omd, Otud1, P3h3, Paqr7, Pcolce,
Pcolce2, Pdgfrb, Pdgfrl, Pdzrn4, Pgam2, Phkg1, Phyhip, Pink1, Pkia, Pkib, Plpp7, Ccn3, Pnck, Ppp1r14a, Ppp1r27, Ppp1r3c, Pkd1, Prrx2, Pth1r, Pvalb, Pycr1, Pygm, Rab40b, Rbm45, Rcn3,
Rgs10, Rgs18, Cck, Rpl39l, Rpl3l, Rps4l, Rtn2, S100a4, S100a7l2, Samd9l, Scara3, Scd3, Scgb1a1, Selenom, Sema3c, Sema3d, Serpinf1, Serpinh1, Sgcd, Shisa2, Shisa4, Six1, Skint10, Slc22a4, Slc24a3,
Slc2a10, Slc38a4, Slfn4, Smarcd3, Smoc2, Smpx, Smtnl1, Sncg, Sparcl1, Srl, Stac3, Sult5a1, Tcea3, Tceal1, Tgfb2, Tgfbi, Tgm2, Tgtp1, Thbs2, Themis2, Tmcc2, Tmem182, Tmem35a, Tmem47, Tmod1,
Tmod4, Tnmd, Tnnt3, Tns2, Lcp1, Trgv3, Trim63, Tspyl4, Twist1, Twist2, Tyrobp, Ubd, Unc45b, Usp18, Vit, Wfdc3, Xaf1, Zfp9, Zic1

Gene list: psoriasis DOID-8893 mouse GSE27628 sample 823
Study: GSE27628
